Arctigenin
Homo sapiens, Enrichr library LINCS L1000 Chem Pert Consensus Sigs

Set type: genes differentially expressed after treatment with a drug or compound
Resource: https://maayanlab.cloud/sigcom-lincs/#/Download

Up-regulated or higher (245):
AGT, MYO1D, PRDX2, PRF1, BEX1, CD8A, CSNK1E, ALDH3A1, ERBB2, NARS2, MAP4K4, DDX39A, GPRC5A, PRR36, IL32, BMP2, PPDPF, KDM7A, CDC42BPB, USH1C, SLC7A1, GTF2I, BCAM, TP53I3, NCOR2,
TNNC1, CACNA2D2, IFRD2, CHMP4A, ASNS, QDPR, HLA-DQB1, AMBP, ALDH1A1, PACSIN2, UBE2E3, POSTN, CLIC3, RARRES2, MMP3, REG1A, NQO1, RFX5, SPINK1, BCR, GPX2, FERMT1, VAT1, CAMK2N1, USP6NL,
IER3, PCCB, CA12, GNLY, APOA2, AP2B1, MPST, CCND1, RBP4, SEMA3B, AKR1B10, SMAGP, F3, SPP1, RNF167, REC8, TTR, UNC13B, CYFIP2, TMPRSS3, BAHCC1, ITIH2, CXCL8, ADIRF, MFHAS1,
ALB, PRSS3, FBXO2, GMDS, SLC12A7, BGN, AKR1C2, SCG5, ABCA2, SMYD2, SULT1C2, PIM1, AKR1C3, NSMF, DPEP1, COQ8A, SPRY2, TMEM106C, CDH17, RHOF, RAB20, TFF1, STUB1, TM4SF1, MYRF,
C4BPA, DMAC2L, COL9A2, ALDH4A1, PRKCZ, F12, APOLD1, DUSP22, CDK5RAP3, FABP1, CD320, CCL20, TESC, GAB2, SERPINE1, MFAP2, FXYD2, ITPK1, PGGHG, SLAMF7, MGP, TF, FGFR3, CHP1, CDC42EP1,
LCN2, MAD1L1, MET, SFTPB, PAK1, CCL4, ERO1A, EIF4EBP1, ASL, CTSE, DUOX2, RHOD, ANXA4, LGALS4, NAV2, TAX1BP3, CAMKK2, CFTR, PRKCQ, LAMC2, GPC3, AMPD3, PRR7, CYP26B1, AHSG,
TCF3, ITPR3, ITGA6, TSPAN8, MAPK14, STAT5B, ENG, RPS5, AUTS2, ELAVL1, CXCL3, SOX4, SELENOP, GZMA, ERBB3, APOC3, EPS8L3, AGAP1, FST, ENPP2, VIL1, FKBP10, ACAT1, GZMB, CYP4F3,
NIPSNAP1, ATP1A1, NEBL, TM4SF5, OXA1L, PRKCD, S100P, CHAC1, IGFBP4, IMPDH2, ID1, KLK1, ID2, FGG, ANXA3, TPM4, MYC, GTF2IRD1, CA9, PTPRN2, NDRG1, REG3A, EPHB2, PLS3, BCL2L1,
SERPINA1, LTBP3, MALL, AGR2, SPRR1A, RND1, PCK2, AREG, HP, FOXA2, MTHFD2, SPATA20, PSMF1, ZMIZ1, PDGFA, RGS3, CLNS1A, PFKL, NOTCH3, CLIP2, ENO2, CLTC, TRIP6, POLD2, SERPINB1,
PCBP4, STEAP1, SERPINB2, GZMH, ETV4, SFTPC, CASP1, MXRA7, AKR1C1, KANK1, DDX10, CHMP6, DYNC1H1, FGFR4, FMOD, VSNL1, MYH10, CXCL1, CXCL14, EPB41L4B

Down-regulated or lower (243):
EMC3, LTF, HSPA1A, DNAJB1, ACSL3, TOB1, MOSPD1, HMGCR, CD74, PGM3, SLC9A6, ANXA1, PIK3CA, HPGD, SPINK2, SH3BGRL, OSBPL11, NXT2, TFPI, TMEM255A, HSPH1, ANKRD55, DDX3X, TNFSF10, IFIT5,
DPYSL3, EDRF1, KRT14, SCGB2A2, NUCB2, HLA-DQA1, KRT13, IGF1, AQP3, QPCT, PARP2, SETD6, GOLGA8A, PDGFC, ME1, TSPYL5, CD163, HHEX, FICD, RNF139, DEPTOR, FHL1, KCNJ16, MSMO1, NUSAP1,
SEMA6A, ZFPM2, GYG1, RNF6, MX1, PTHLH, COL15A1, ALOX15B, MED23, RBM22, IFI44L, GTPBP8, IFI16, SOAT1, DNAJA1, KRT5, THUMPD1, CD52, SNAI2, PLOD2, ZNF586, MAGT1, RTN2, HSPE1, CHORDC1,
JMJD6, GPRC5B, GABRP, ERGIC2, DMD, EAPP, DRC9, MREG, ARMCX1, ZBED8, RBM41, CAMP, SLC30A1, SC5D, ZNF112, GNAS, MEIS1, PSMD6, DOCK10, GRIA2, TBC1D9, SSPN, GULP1, KCND3, CPM,
TUBA1A, PLPP3, TFPI2, GPRASP1, ZNF91, CCND3, ADAMDEC1, DLK1, MMP9, SCGB2A1, ZNF281, KRT15, LRIF1, CSRP1, ATP2B1, ADAM12, NTRK2, PERP, S100A8, DNAJB6, EIF5, ORC1, FABP4, SDC3, EFHC2,
FAM53C, CTSZ, CLIC2, DERL2, SOX11, MFAP1, TYROBP, MEOX2, TRPS1, STIL, SCGB1D2, VIM, NT5E, FASTKD5, APOD, PPP2R3A, RAB9A, MPPED2, ZNF136, SLC38A6, CNN1, IL1R1, FILIP1L, GPM6B, NKX3-1,
SEC24D, ZNF394, SLC33A1, BCAS2, BCHE, ZBTB11, COX7B, MSN, PMP22, SGK1, MS4A4A, L1CAM, CSAD, ZNF329, HMOX1, AGO3, MT1F, ANPEP, ARNT2, NMI, AZGP1, CXCL12, AMIGO2, SQLE, SERP1,
DNAJB9, APPBP2, HERC5, GRAMD2B, SRGN, CDC42EP3, ZNF573, IFIT1, NDN, ISG15, ARMCX3, FTH1, BRINP3, CYP1B1, CSTA, NCAM1, ODR4, SEC62, HSPB8, HERPUD1, YPEL5, CLU, SUCO, EDNRA, WT1,
SEMA3C, ZNF468, SPART, TENT5A, MFAP3L, RLF, ESR1, TBPL1, ZNF331, SCPEP1, RHOBTB3, CSRP2, GMPR, SAR1B, KCTD5, DEGS1, PEG3, ACTG2, RANBP6, ZNF304, MEIS2, ZNF415, C3, NSDHL, GALNT7,
DCN, GNG11, IER5, CRISP3, NBEA, CXCL13, HMGCS1, ATF5, PDGFRL, BAG3, SEC24A, IFI44, P3H2, CLINT1, PTGER4, FAM13B, DCLK1, SFRP1
